# HG-5-88-01

Organism: Homo sapiens
Source: Enrichr library LINCS L1000 Chem Pert Consensus Sigs
Set type: genes differentially expressed after treatment with a drug or compound
Resource: https://maayanlab.cloud/sigcom-lincs/#/Download

Up-regulated or higher (245):
GALNT6, KLRK1, TM4SF1, KLHDC2, APOBEC3G, STEAP1, PKM, GALNT14, GZMH, XCL1, NECTIN3, RAB13, TSPOAP1, COCH, ALDH3A2, KRT18, CLDN4, PTGES, YWHAH, OPN3, CD9, CDKN2A, DCLK1, ATP13A3, MET,
WFDC2, PRKCH, SPTSSA, EML3, ANP32E, ATP8A1, TOP2A, PRUNE1, DEPTOR, JCHAIN, CAMK2N1, NKX3-1, MAT2B, HMGB1, SRC, CNN3, IARS2, PEG10, ACSL5, CA12, CD69, PRF1, EIF1AY, IFITM2, TARP,
LCN2, MGAT2, CSGALNACT1, TFPI2, PJA1, ZBTB16, LRRC17, UGDH, CHMP4A, MCM3, SINHCAF, XYLT1, NID2, MAVS, IQGAP2, MAP3K8, TMSB15A, GNAS, APLP2, SLC26A2, MDK, E2F2, RGS2, PDP1, MAGED1,
CD177, HMGB2, IER3, SYNGR3, NFIL3, CYTH1, MRPS35, MARCKSL1, NRIP1, S100A14, PFKL, LTF, VTCN1, KRT19, NPY, ATF1, RBPMS, TCF4, GZMA, SLCO4A1, CP, AGR2, CAPN1, KRT14, F13A1,
DLGAP5, RABGAP1L, CHN2, GNLY, TIPARP, RBM47, APOBEC3B, SYNJ2, PTGIS, AKAP7, ENG, CCL4, MCM6, CRIP1, CREB1, TSC22D1, EPS8, OXSR1, SOCS5, GZMK, KRT7, PTN, NNT, CST7, IL2RB,
GPX3, EREG, ELN, KLRD1, WTAP, ZNF22, TYMS, DCK, PAXIP1, PGGHG, IGLL1, PLAAT4, RSU1, KRAS, SIRT3, ADAMTS1, FAM3C, CTSZ, CFB, ALDH3A1, LDLRAD4, COMT, GSDME, ADRB2, HLF,
BCAM, ADARB1, PIK3R1, S100A10, JADE2, TMPRSS2, SGMS1, IFITM3, SLC11A2, UGP2, UBL3, NKG7, AREG, ACSM3, CYP1B1, NUCKS1, IGFBP4, ERBB3, HLA-DQB1, NAMPT, LY6E, APOLD1, TFB2M, COMP, RHOB,
TPM4, ALDH1A1, CENPB, TNFAIP8, TSC22D3, SELENOP, LGALS3, AUH, MAD2L1, JUNB, PCP4, CASD1, FBXO34, IFNG, TGFBR3, SLC25A13, RACGAP1, SAV1, GSAP, CCL5, TIMM9, NUSAP1, GZMB, DEPP1, CDC20,
LGALS8, CD8A, GLUL, ZDHHC13, ANXA4, LSP1, LBH, KLF9, TXNIP, TGFB1, KRT5, LDHB, SLC38A2, HP, CCL2, EXT1, PLPP1, CCND2, TSPAN6, DEK, AUTS2, GALNT10, SORBS2, LGR5, CDKN1B,
MXRA7, GFAP, NEDD4, LMNB1, SOX4, TGIF1, FOXO4, FKBP11, CD96, SMAD7, SH3BP4, LRIG1, S100A2, CPB1, KLF2, HES1, TRIB2, ACBD3, AKR1C3, ENC1

Down-regulated or lower (248):
ELF5, MARCKS, TMEM45A, TMED3, LIMCH1, MIA, HEY1, NOLC1, DDX42, DDIT3, ZNF721, ATF3, BAG3, SERPINB5, EIF5A, COTL1, NDNF, CIRBP, CHST1, RND3, OPHN1, FCN3, IFIT1, MX2, ATG3,
SAT1, TOMM34, PTPRN2, TXNL4A, HOMER1, PHKG2, IRF8, IDH2, CLIC5, DCHS1, UBR4, PDZD8, SERPINA5, USP6NL, ECPAS, SCD5, SULT1A2, SPTLC2, MAGEA6, ORC6, EIF5, VPS35, FZD10, COX5A, SCRIB,
CYP2C18, RGS10, FGFR2, TUBB2A, PRAME, DNAJB1, CHEK2, CD93, NPL, SERPINF1, CSRP2, WFDC1, CYP4B1, ABLIM1, SLPI, MSLN, DDX21, STXBP2, PLXNA3, BRD2, VDAC2, PLXNC1, ITIH5, CCNL2, RPL10,
COL15A1, ADAM28, PLK1, MAGEA12, PTBP2, PHIP, ALDOB, NAA10, MGLL, SEC61B, PCDH17, MX1, S100P, SREBF1, LYZ, LOXL2, SOD1, AHNAK2, ADGRG6, NPIPB3, CXCL13, ASCL1, BMP6, GJA1, ISG20,
UQCRH, ROBO1, RAB21, TERT, GPATCH8, TFG, PLEKHM1, QKI, LMO2, SLC7A7, OGA, HAL, CARS2, LAGE3, ITPRID2, CSNK2A2, ABCA1, RAB11FIP1, HSPA4L, PCM1, GPNMB, MAPK13, VNN1, COL3A1, KRT23,
DHRS9, TAOK1, KLF5, MAGEA3, HMOX1, ZNF160, CPS1, FAM50A, EDN3, CARMIL1, TUBB2B, PRR7, FCGR2C, SCD, GPM6B, ANXA10, TGFA, CDK5R1, CAPN6, MECOM, GRAMD1C, TFRC, HERPUD1, ATP8B1, CTSE,
HMG20B, CXADR, HAUS2, INSR, HSPA1A, NUP93, SRGN, LRRFIP1, NR2F2, CRABP1, ALDOC, GPX2, ACAA1, CGA, IFI6, FGFR1, LGALS4, NEBL, PIPOX, KCTD12, FRMD4A, HACD3, ID1, IFI27, PSAT1,
EPCAM, ACKR3, IGF2BP3, CXCL14, ABCA5, TCTN1, FAM53C, CES3, SH3BP5, TYRP1, HYAL1, UGT2B28, PABPC4, FBP1, MOXD1, GOLGA8H, SPINK5, RRAGD, MFAP2, TLR4, ITGA6, DNAJC7, KIF2C, PTHLH, DACH1,
U2AF1, IER5, ABCC5, HSPA6, GALNS, MATN2, CD40, AKR1B10, STAR, CRELD2, GOLGA8A, KLC1, SFTPC, SULT1A1, ADGRL2, DNAJC6, MKNK2, EEF1A2, SRPX, RNASET2, KIF5B, CDC16, MRC2, CCNH, CDKN1A,
CD36, ISG15, RGS13, MMP12, RPL36, HSPD1, FABP7, TM4SF4, PELI1, CD4, IPO13, GBA3, TESC, APOC2, SPARC, SCUBE2, GMDS, LUM, NOSIP, SUSD4, TEX10, CFAP20, AKIRIN1
